BRD-K16290432_-666_MCF7_6.0_h_10.0_um
Homo sapiens, Harmonizome dataset LINCS L1000 CMAP Signatures of Differentially Expressed Genes for Small Molecules

Set type: small molecule perturbation
Association: gene-small molecule associations by differential expression of gene following small molecule perturbation
Measurement: gene expression by L1000 assay

Increased expression (13):
ASNS, ASS1, CCN2, CDKN1C, DDIT4, HMOX1, LXN, MYC, NEAT1, NPDC1, TIPARP, TSC22D3, TSPAN8

Decreased expression (7):
- CD44 (CD44 molecule (IN blood group))
- DEGS1 (delta 4-desaturase, sphingolipid 1)
- LPAR6 (lysophosphatidic acid receptor 6)
- PMM2 (phosphomannomutase 2)
- RNF167 (ring finger protein 167)
- SMAD1 (SMAD family member 1)
- STC1 (stanniocalcin 1)
